Set: BRD-A28318179_-666_HEPG2_6.0_h_10.0_um
Species: Homo sapiens
Database: Harmonizome dataset LINCS L1000 CMAP Signatures of Differentially Expressed Genes for Small Molecules
Set type: small molecule perturbation
Association: gene-small molecule associations by differential expression of gene following small molecule perturbation
Measurement: gene expression by L1000 assay

Increased expression (35):
- 1060P11.3
- AMIGO2 (adhesion molecule with Ig like domain 2)
- ANPEP (alanyl aminopeptidase, membrane)
- APOLD1 (apolipoprotein L domain containing 1)
- ASPH (aspartate beta-hydroxylase)
- BANK1 (B cell scaffold protein with ankyrin repeats 1)
- CAST (calpastatin)
- CD44 (CD44 molecule (IN blood group))
- CHMP4A (charged multivesicular body protein 4A)
- CLC (Charcot-Leyden crystal galectin)
- CSTA (cystatin A)
- DENND2D (DENN domain containing 2D)
- FOXF2 (forkhead box F2)
- G3BP1 (G3BP stress granule assembly factor 1)
- GPM6A (glycoprotein M6A)
- HEY1 (hes related family bHLH transcription factor with YRPW motif 1)
- HOXB2 (homeobox B2)
- IDO1 (indoleamine 2,3-dioxygenase 1)
- IGL (immunoglobulin lambda locus)
- KRT18 (keratin 18)
- KRT7 (keratin 7)
- LMO3 (LIM domain only 3)
- MAGEA3 (MAGE family member A3)
- MANSC1 (MANSC domain containing 1)
- MMP1 (matrix metallopeptidase 1)
- MT1X (metallothionein 1X)
- NTS (neurotensin)
- PERP (p53 apoptosis effector related to PMP22)
- PLP2 (proteolipid protein 2)
- RAI14 (retinoic acid induced 14)
- RRAGD (Ras related GTP binding D)
- SLC2A3 (solute carrier family 2 member 3)
- TRIM2 (tripartite motif containing 2)
- ZNF586 (zinc finger protein 586)
- ZNF91 (zinc finger protein 91)

Decreased expression (18):
- ABAT (4-aminobutyrate aminotransferase)
- ACAT1 (acetyl-CoA acetyltransferase 1)
- ASS1 (argininosuccinate synthase 1)
- CA12 (carbonic anhydrase 12)
- CA2 (carbonic anhydrase 2)
- CORO1A (coronin 1A)
- CXCL12 (C-X-C motif chemokine ligand 12)
- CYBA (cytochrome b-245 alpha chain)
- EPCAM (epithelial cell adhesion molecule)
- GPX3 (glutathione peroxidase 3)
- HACD1 (3-hydroxyacyl-CoA dehydratase 1)
- IGFBP4 (insulin like growth factor binding protein 4)
- IMPA2 (inositol monophosphatase 2)
- NREP (neuronal regeneration related protein)
- PDZK1 (PDZ domain containing 1)
- PROM1 (prominin 1)
- QPRT (quinolinate phosphoribosyltransferase)
- SEMA3B (semaphorin 3B)
